Striatum RNA M50 Module (Thistle2) PMID26900923
Mus musculus, Enrichr library HDSigDB Mouse 2021

Study: PMID:26900923
Set type: gene signatures collected for Huntington's disease research
Resource: https://www.hdinhd.org/

Genes (97):
Chmp4b, Twf2, Fibp, Tmem81, Chchd5, Shld1, Spout1, Slc50a1, Mrps10, Nxt1, Blmh, Ntrk1, Gstp1, Id1, Ctsa, Meis3, Plekho1, Hddc3, Tmem41a, Coq8a, Nat9, Ltc4s, Idua, Rab26, Fbxl12,
Cox17, Ift27, Phpt1, Alkbh7, Tmem97, Copz2, Dpm2, Thap3, Syf2, Cnpy3, Vps25, Tbc1d17, Gdf10, Iah1, Mgll, Idh3g, Slc3a2, Lenep, Eif4a1, Lhpp, Prxl2b, Zfand2b, Cdk5rap3, Uba52, Repin1,
Fbxw5, Wdr45, Cygb, Tmem88, Slc25a1, Ssu72, Art3, Slc25a28, Fermt3, Eif1ad, Nme3, Ctsb, Gmppa, Rnd2, Mus81, Cst3, Bloc1s1, Mapk3, Manbal, Abtb1, Fgd2, Get4, Ppp1r14bl, Prtn3, Med9,
Entpd2, Haghl, Washc1, Siva1, Adsl, Dcaf15, Rpl38, Coro1b, Ogfod2, Anapc13, Crip1, P4hb, Med10, Mlycd, Gpank1, Tmed1, Tnfsf12, Tst, Nol12, Rad52, Id3, Dync2i2
